BRD-K17175263
Homo sapiens, Harmonizome dataset LINCS L1000 CMAP Chemical Perturbation Consensus Signatures

Set type: small molecule perturbation
Association: gene-small molecule associations by differential expression of gene following small molecule perturbation
Measurement: gene expression by L1000 assay

Increased expression (184):
SERTAD3, ACVR1, HS3ST1, PRAME, PIAS3, TMEM109, LAPTM4B, CYP1B1, HARS2, FGFR1, MLPH, CFH, TRIM44, GOLM1, BLVRA, DNASE1L1, NOTCH2, SETBP1, WFDC2, LY75, BICC1, PKP4, WWP2, IL1R1, DPT,
DLX5, CCT6A, CSN2, FGD1, FBLN1, STK32B, HNRNPDL, CSN1S1, ALX1, LRP4, SLC2A6, PRDM13, STAMBP, RGL2, PCOLCE, ARHGEF2, LRP1, GPR171, SEMA4F, HOMER1, ZNF282, TRAF3, GNPDA1, ANXA11, MUC1,
PRSS21, CUL7, STX18, PRAF2, TWIST1, PORCN, ANXA4, SKIC2, ELF3, EDC4, SLC20A1, ENTPD3, LEPR, IL2, IRS1, MAGEA3, ITGB5, C14orf93, LMF1, ITGBL1, MTMR1, CBX1, CTC1, ADCY3, CNKSR1,
FN3KRP, KIF2A, ZNF783, CTSL, MDK, RSAD1, ADAMTSL4, TSKU, MSX1, STX6, TBC1D5, LRBA, KAZALD1, RFX3, NYNRIN, TMEM97, FLII, PDZRN3, IL21, SSX1, PAPSS1, EFNB3, CACNA1G, CSTPP1, SEPTIN11,
SIX2, SCAMP3, PLA1A, IL27RA, MPRIP, PRKD1, TPBG, DPH2, LIF, HLA-DMA, GRB14, LAMB3, SLC29A2, GPRC5B, LAMC2, GAGE1, ATP6V0E1, ARFIP1, PLPP2, FOSL1, FEZ2, PSMB1, ACAN, GPKOW, AQP6,
PARVB, COL14A1, UPK1B, METTL13, ICA1, HCP5, TMEM185B, EXOSC7, STATH, DCTD, RHOQ, ZNF532, LARP6, SZT2, PXN, ITK, EMP1, MAF, SNX13, NCOA1, EML3, NIT2, S100A3, F13A1, STX4,
MITF, KANK2, GORASP1, GSTO1, PTGIS, DPP3, U2SURP, SSRP1, CTNS, NUDCD3, FAM50A, PPIH, CPT1A, SEC14L1, ZNF467, POLR2H, SLC4A2, SLC11A2, ADCY1, VOPP1, SMAD3, THBS3, CA8, CRTAP, TGOLN2,
IGF2R, ERMP1, FBXO22, LTBP2, OLFML3, ADO, UBE2Z, PIR, PDGFC

Decreased expression (201):
ATOH1 ARHGDIB APOC2 UGT2A3 NDRG4 CSDC2 SPINK4 TYROBP COPE ISG15 NEUROD6 IFIT1 TIMM44 BEST2 GIPC2 GID8 SULT4A1 GPR4 ACYP1 CYP21A2 NUDT15 SNRPF OAS1 IZUMO4 LIPG
ATP2B3 MUC2 RASGRP2 CA7 SCAI BSG CSF1R RPS28 NXPE4 PCBP3 VIP RPL36 PIN1 CPNE6 KIF20B ABHD8 TAAR3P TH UCN IFI27 ARMC7 BLM NEFM HSD3B2 SREK1IP1
RNF128 CNGA3 SLC8B1 MUC3A TOR1A TNNT2 RGS5 ABCB1 CHP2 ALLC CALY SDS RAD51 MX1 AIF1 TOMM22 AGPAT5 GNAO1 TMA7 MAPK8IP2 AUNIP RIGI CACTIN PCSK2 ATP5F1D
RAPGEF4 ATP1A3 INHA DOK3 LYL1 CRYAA PARM1 RHOH FLT1 CYP11B1 TTYH1 EPB41 HOXA6 ITPKA SKP2 KLK15 USP18 CYTH4 CEBPA ATXN7L3B PPP1R14D IFITM3 FZD4 MED9 TG
MOGAT2 TMEM59L ART4 NUFIP1 TXN2 ISCA1 BAIAP3 FANCC EFNB1 KLHL4 APOC1 IGSF1 KCNJ14 GRB2 ELP6 NR1D2 PPP2R2B DSCC1 RPUSD2 PMFBP1 SLC17A4 DBP GAP43 XAF1 PGF
GATM PTEN TACR2 TUBD1 FCER1G STMN2 RETN SAP30L MRPS11 ARMC8 PGBD5 GRM2 GNG3 SRPK3 BBLN CDK6 SLC17A1 SLC16A3 COPS7A NCAPH2 IFI6 BHMT KCNK12 ACE2 ANGPT4
KIAA1614 LILRB1 HRH2 EMC9 LAPTM5 NRXN1 A1CF DDX49 MYH15 RADX SNHG20 RCBTB2 ENTREP2 KLK1 DSN1 LRIT1 FLT4 NDUFA7 PTPRB PKD2L1 LCP2 GET1 CYP17A1 IFRD2 NR1H2
BAHCC1 BBOX1 KCNQ3 H1-0 TLK2 CLCA1 CCDC15 ZMAT5 UBA52 PILRA RPH3A KHK SLC17A3 RASSF1 MEG3 FDXR ZBTB7C FABP2 MYO15A SSX2IP PRPH SASH3 PIPOX GSTZ1 PLVAP
SKP1
